Organism: Mus musculus (genes given as human orthologs)
Source: Harmonizome dataset RummaGEO Gene Perturbation Signatures
Set type: gene perturbation
Association: gene-gene perturbation associations by differential expression of genes across RNA-seq samples from NCBI GEO
Measurement: gene expression by RNA-seq

Increased expression (20):
- ACP5 (acid phosphatase 5, tartrate resistant)
- BGLAP (bone gamma-carboxyglutamate protein)
- CA3 (carbonic anhydrase 3)
- CD109 (CD109 molecule)
- COL11A1 (collagen type XI alpha 1 chain)
- COL11A2 (collagen type XI alpha 2 chain)
- COL1A2 (collagen type I alpha 2 chain)
- COL22A1 (collagen type XXII alpha 1 chain)
- COL3A1 (collagen type III alpha 1 chain)
- COL5A1 (collagen type V alpha 1 chain)
- COL5A2 (collagen type V alpha 2 chain)
- DPYSL3 (dihydropyrimidinase like 3)
- GAP43 (growth associated protein 43)
- IBSP (integrin binding sialoprotein)
- NEUROG1 (neurogenin 1)
- NHLH2 (nescient helix-loop-helix 2)
- RNF144A (ring finger protein 144A)
- SOX11 (SRY-box transcription factor 11)
- SPARC (secreted protein acidic and cysteine rich)
- THSD7B (thrombospondin type 1 domain containing 7B)

Set: GSE147771_2_v_3_aplp2_mouse
wild type aged [ 4] strain background c57bl/6j age post natal day 750 sex male olfactory epithelium mucosa vs aplp2 ko [ 2] strain background c57bl/6j / age post natal day 60 sex male olfactory epithelium mucosa (RummaGEO, )
Study: GSE147771
Link: https://rummageo.com/term-search?q=GSE147771
